Organism: Homo sapiens
Source: Harmonizome dataset Carcinogenome Chemical Perturbation Carcinogenicity Signatures
Set type: small molecule perturbation
Association: gene-small molecule perturbation associations by differential expression of gene following small molecule perturbation
Measurement: gene expression by L1000 assay

Increased expression (7):
ZW10, AMDHD2, GRWD1, HLA-DRA, KDM5A, HLA-DRB1, HBA1

Decreased expression (5):
- PLS1 (plastin 1)
- SMC1A (structural maintenance of chromosomes 1A)
- ZBTB35 (zinc finger and BTB domain containing 35)
- SNX7 (sorting nexin 7)
- SF3B2 (splicing factor 3b subunit 2)

Gene list: CRCGN015_MCF10A_48H:L16
2,3-dibromo-1-propanol 100.8 um perturbation at 48 h in MCF10A (Carcinogenome)
